Organism: Homo sapiens
Source: Enrichr library LINCS L1000 Chem Pert
Set type: genes differentially expressed after treatment with a drug or compound
Resource: https://clue.io/

Up-regulated or higher (231):
EDEM3, DTL, CD81, ATP11A, HLF, CFH, ITGB3BP, GRID2, UBQLN2, CNIH3, DICER1, NPBWR2, MPIG6B, GNAS, BBX, POLD4, CREM, CACNG4, RARB, KIF5C, PTK2B, MNAT1, ADCYAP1, LYRM1, EZH2,
CPS1, GYS1, FLNA, ARHGAP28, NABP1, EP300, ESR1, CLPX, DNAH9, KLHL21, AMZ2, AASS, ABRAXAS2, BAP1, DDX18, PNLIPRP2, MIA2, MELK, CCDC106, SSTR3, POU5F1P4, PHGDH, NR2F6, PLXNA1, CAPZA2,
FBXL6, POLG2, TCERG1, IFI44L, FOSL2, ANKMY2, PNOC, FOXC2, AK2, GPR107, CDC45, SMC1A, LAP3, GLP2R, ENSA, ERGIC3, APEH, CENPS, CCL25, TFDP2, APOO, PRY, ALDOB, RER1, ANXA2P1,
MYO1F, PPCDC, CLU, ERLIN1, ACTG1, CLEC16A, ZNF586, GTF2H2B, COL11A2, C11orf71, CALCRL, TAF4, SH3BP5, KBTBD2, ST3GAL6, ANKRD12, RFC2, CHI3L1, PMP22, CALM3, FAM149B1, IGHM, AKAP8L, NUP62, B3GALT1,
EPS8L1, STXBP2, DAZAP2, BATF, CDHR1, RBMX, MVB12B, REEP5, EIF2B3, CNTN1, REG1CP, CCDC91, HAUS5, RNF34, AP1M2, CAPN11, GABRB3, EPS8, SPACA9, TRIM13, COPZ2, HIC2, HOMER2, ERG, EPOR,
TMEM258, BSPRY, BTD, CHRNA9, AP2S1, HEMK1, HNF4G, PMM2, APOE, CCDC59, CTBP1, JUN, MAIP1, UBE2C, P4HA2, CST8, COL1A1, CEP76, C2CD2L, LOXL1, CDH3, NPAS2, OR10H2, ADH5, CACNG5,
PCGF2, FNBP1, GTPBP1, CASKIN2, ASRGL1, NOP16, KAT7, HSPH1, FBXL12, C1QA, HLTF, NUSAP1, ERC2, NREP, CNOT8, SLC19A4P, C11ORF48, FBL, ELAC2, AZGP1P1, FOXRED2, AMT, DGCR11, SORBS3, CYLD,
CCR9, FBLN1, VWA7, HSPG2, PMPCA, FLT1, CASP6, BTBD2, LOXL3, CILP, ALDH3A1, CLN3, PSMD9, ANP32A, ARHGEF3, JPT2, CEP68, CCHCR1, HNRNPAB, DCAF10, GYG2, RITA1, HEBP1, INVS, ANKRA2,
HSP90B1, NOTCH1, SYNGR3, SIKE1, FN1, CREB1, PKP3, NALF1, DNAI2, KXD1, CENPI, ICAM3, ITGB3, CD99, ANXA2P2, BNC2, KHDRBS3, HSD17B11, GAS2, C6orf62, C1QB, INTS3, TBC1D1, ETV2, AKR1B1,
DSG2, PRCP, IGF2R, RPL18, ITPR1, ELAVL1

Down-regulated or lower (75):
ACTR5, ADK, ADO, AGXT, ALDH9A1, ALDOA, ANXA2, APOBEC1, ASB1, ASGR1, AUP1, BAD, BICC1, CAPN1, CCDC33, CCDC40, CDK10, CFLAR, CHKA, CHL1, CLEC1B, CNTNAP1, CRYZ, CTNNA1, CTTN,
DCAF8, DCP1A, DSP, ECEL1, EFCAB14, EGFR, EIF1, ELMO1, EYA2, FKBP4, FOXK2, GFPT1, GINS1, GLRA2, GNAL, GOLPH3, GRIK3, HAND2, HPN, HROB, HS3ST1, IL6, JMJD6, LPGAT1, MAPKAPK2,
NOP14-AS1, NRAS, OPRM1, OXCT1, PCM1, PPY, PSMG1, PTK2, RAB4A, RECK, RPN1, RREB1, RUVBL1, STAT5B, TAT, TEAD3, TOR1AIP1, TP53BP1, TUBB6, ZSCAN12, ZSCAN16, ZSCAN18, ZSCAN2, ZYX, ZZEF1

Gene list: CPC006 HT29 6H-chemistry 2804-10.0
